Organism: Homo sapiens
Source: LncRNA2Target, expression changes after lncRNA knockdown or overexpression

Genes that go up (365):
RP4-665N4.8, AC002310.10, HPCAL1, OR2J3, RP11-444J21.2, EFR3B, WDR47, PRED62, VASN, TDRD5, RP11-16C18.3, FGF18, RP11-127I20.5, PSMC1P2, MTND5P10, RP11-435B5.3, LL0XNC01-39B3.1, AL590703.1, CTC-250P20.1, OR2L3, EFNB2, ENSG00000238604.1:Y_RNA, ERVW-1, MATK, VPS26AP1,
RPL21P67, CAT, DPH3P1, RNU6-853P, CDC27P2, NANS, TPM3P2, RP11-256P1.1, RP4-550H1.4, TTC16, UAP1, CLDN18, RP3-412A9.15, AC009229.4, AL357515.1, RPLP1P13, AMPH, RP11-420J11.1, CTD-2015H6.2, ASNSP3, ZIC5, DYNLL2, RP11-986G18.1, RP4-633I8.4, TMEM169,
SERHL, CHCHD7, RNU6-346P, MIR22HG, MIR3619, AC004540.5, AP001024.1, GCH1, PTP4A1P7, RP1-37C10.3, TUBBP5, ACOX3, GYG1P3, ACSF2, VCP, SPRN, RTN3P1, RPL12P8, RP11-656D10.5, RP11-305O4.2, ACTN3, RPS12P5, DOK4, OR2M1P, POLN,
SNED1, KB-1980E6.4, RP11-339B21.8, MIR3143, H3C10, RP11-1036F1.1, RNU6-11P, RP11-158D2.1, BAGE2, RP11-62H7.3, AC004069.1, KIF1A, CDKL4, RP11-439A17.7, RP11-344A16.2, AC093495.4, RP11-1069G10.1, RP11-885B4.1, GALNT10, TUBA3C, CHTF8P1, RP11-255E6.5, RP11-39K24.14, FHP1, ZNF257,
RP1-43E13.2, RP11-302F12.1, LINC00543, MTND5P14, RP11-454K7.3, RNU6-1126P, RP11-813I20.2, GFOD3P, RABIF, RP11-30M20.1, RP11-77I22.2, GAPDHP58, GS1-309P15.4, CTD-2375G15.1, RP11-1007O24.4, RP11-401E9.3, STIM2, SNORA36B, CTD-2647L4.5, PPP1R8P1, RP11-15H20.3, OR12D1, RP11-700J17.1, CEMIP2, RPL21P41,
CSNK1A1P1, ABTB2, CTSK, RBFOX1, RP11-509E16.1, ZCCHC24, FSD1, SAT1, LAG3, CPM, RPL21P135, ANKRD20A9P, RP11-812I20.2, RP11-521C20.3, LA16c-60G3.8, AZIN2, TUBA1A, RP1-60O19.1, H2BC5, RP11-410N8.4, ENSG00000238781.1:snoU13, TLN2, RP11-793H13.3, RP11-256K7.1, FLT1,
ALLC, LINC02236, RP11-856F16.2, RP11-506E9.3, YPEL1, HIGD1AP16, SETP6, CTC-278L1.1, GOLGA6L2, DNASE2B, MAPT-AS1, RRM2P2, RPL21P71, RP11-340M11.1, MIR4633, ENSG00000239024.1:snoU13, RCOR2, HNRNPA1P72, ERICH4, AC008122.1, LAMC1, RP11-312J18.7, RP11-445O16.2, SRSF9P1, CTD-2022H16.2,
EPHX1, RNU12-2P, BCAM, TUBB4AP1, AC007563.3, GAPDHP19, CDO1, AC079753.5, PDCL3P3, AC020910.2, AC015849.19, RP13-392I16.1, SNORA36A, DUSP14, MIR4667, SERPINB6, RP11-299P2.1, AC079448.1, RPL19P14, SERPINB5, RP11-799B12.4, AC012360.6, ADI1, AC022007.5, AL354720.1,
AL096677.1, MAP1LC3B, RP11-688G15.3, C11orf91, PLA2G12B, NPHP4, RP11-799P8.1, SNORA37, AC073310.4, IGFBP7, RNU6-188P, ANGPT2, RP11-351M8.1, RP11-621K7.1, PIGHP1, AL672183.2, AC055764.1, OR52K3P, DAO, CTC-563A5.4, RP11-95H3.1, CTSV, RP11-21B23.1, RNA5SP282, BDH2P1,
RETSAT, AC100830.5, RPIAP1, MIR3657, APLP2, RP11-944C7.1, PSMC1P4, TEX101, RP11-376M2.2, SERBP1P3, RP11-600F24.2, CTNS, RP11-296I10.3, SRRM3, NMT2, PRX, VTI1BP2, AC007277.3, MIR2355, RBMX2P1, RP11-517B11.2, IGHV1-67, MTND5P26, KCNH4, ZNF728,
RP3-347M6.1, EHD4, RP11-166B2.5, ELOCP22, RP11-109A6.3, CAPRIN2, PINK1, RP13-258O15.1, DPF3, CCS, RP11-47G4.1, RP11-369J21.11, H2AJ, SRRM1P3, TWSG1, MTRNR2L10, TMEM54, E2F3-IT1, NDEL1, PTPRS, AC104134.2, Y_RNA, EXOC3L1, RP11-806O11.1, CTB-55O6.10,
RN7SL166P, RPS4Y2, RP11-794C22.2, EIF3KP3, AC074363.1, ZNF844, PHB1P7, RP11-388C12.8, SACK1A, SNORD15A, RHOQP3, RPS3AP4, RPS2P44, RP1-203P18.1, RP11-245J9.4, XX-FW83128A1.2, RPL39P3, CFL1P8, TPI1P3, ZNF385C, LINC01819, CRYBA2, AC114730.3, NEU1, ADCY2,
RP4-569D19.8, RP1-71H24.1, MKRN9P, RP11-340I6.6, ENSG00000238318.1:snoU13, RP11-362F19.1, CREG1, RP11-408H1.3, TUBB2BP1, STH, ADAMTS1, ZNF354C, AHSP, RP11-175I17.2, FABP12, FSTL4, RP11-96D1.11, LRIT2, DRC11L, RPS3AP22, RP11-88I21.1, RP11-867G23.13, HCAR1, MKRN5P, RP11-34P1.4,
PNMT, RP3-497J21.1, LINC00243, RP11-27N21.3, C17orf78, RP11-45M22.5, CRH, CEND1, MAP2, RP3-322G13.7, RP11-507K2.2, AC007879.7, AC080125.1, GARIN4, RP5-1160K1.1, IL10RA, CTD-2538A21.1, FCF1P5, MUC16, RP11-296A18.5, VSTM1, RP11-159F24.5, RP11-777B9.1, SLC13A4, RPL7L1P5,
HMGN1P14, PSMD10P3, RP11-288G11.3, GDF11, AC024560.2, AC093323.3, RP11-307N16.6, RPL29P12, DNAJC6, A4GNT, RP11-529A4.4, FPR2, RP11-326C3.2, HMGB3P31, ZCCHC17

Genes that go down (390):
AARD, AC004063.1, AC004067.5, AC004237.1, AC004603.4, AC006001.1, AC006023.8, AC006460.2, AC006987.7, AC007253.1, AC010086.1, AC011294.3, AC024568.1, AC073254.1, AC078883.4, AC087491.2, AC087650.1, AC093642.4, AC097721.1, AC105344.2, AC108868.6, AC109826.1, AC124944.3, AC147651.4, ACTMAP,
AD000090.2, ADA2, AEN, AF064858.7, AF165138.7, AGO4, AHCYP2, AL121594.1, AL450992.2, AL592528.1, ALDH3B1, ALPK2, ANKRD31, ANKRD45, AP000330.8, AP000345.1, AP001055.6, APBB1IP, APOBEC3G, APOL6, ARHGEF10, ARHGEF38, ARHGEF6, ARL4C, ATP6V0E1P2,
ATP8A2P3, B4GALT2, BAALC, BDH1, BEND3P2, BEST3, BRINP2, C3orf22, C8B, CADM3, CASC6, CASP4, CCDC86, CD1A, CD1B, CD1C, CD1E, CD244, CD28, CD44, CD48, CD5, CDKN1C, CELF2, CIITA,
CILK1, CMAHP, CMKLR2, COL8A2, COL9A2, CRYBG1, CSMD1, CTB-134H23.2, CTC-228N24.2, CTC-340A15.2, CTC-425F1.2, CTC-508F8.1, CTD-2126E3.3, CTD-2126E3.5, CTD-2192J16.26, CTD-2218K11.2, CTD-2541M15.4, CTD-2562J15.4, CYP19A1, DCPS, DEFA9P, DLEU7-AS1, DLG3-AS1, DLG4, DOCK1,
DOCK10, ENSG00000238805.1:snoU13, ENSG00000268942.1:CKS1B, EPHA1, ERGIC1, ERMN, EXOSC5, F13A1, FAM106B, FAM78A, FANCF, FGR, FMO6P, FOXD4L6, GNA15, GOLGA8CP, GPR3, GPX7, GRAP2, HLA-DQA2, HMGN2P47, HNRNPA1P46, HP, HPS4, HRH4,
HSPA8P18, HTR3E-AS1, HYDIN, IGF1, IKZF1, IL1RAPL1, IL27RA, IMPG1, IPO8, IQCB1, IRAK1, IRF2BP2, ITGA4, KIRREL3, KLF9, KNOP1P4, KRT8P26, LAIR1, LAMC3, LARP1, LCK, LCP2, LINC00501, LINC00513, LINC00593,
LINC00652, LINC00945, LINC01050, LINC02561, LINC03040, LOC124904362, LRRC2, LRRTM4, MANEAL, MARVELD1, MEX3A, MIR3912, MIR4435-2HG, MKS1, MORN4, MS4A15, MSL3B, MSRB3, MTHFD1L, MX2, MYBBP1A, MYC, MYO1H, MZB1, NANOS3,
NDUFS2, NECAB1, NEURL1, NIPAL2, NOVA1, NPM1P11, NR1D1, NR2C2AP, NSMAF, NUAK2, NUDT3, NUPR2, OCLN, OPN5, OR4E2, OR52B2, OR52N4, OR5B21, OR7E5P, OR9A2, PAFAH2, PCAT7, PCED1B-AS1, PDE3A, PDLIM4,
PEX11A, PFAS, PGBD4P5, PGLYRP3, PHB1P10, PIWIL1, PKN3, PKP1, PLA2G3, PLCB2, PLEK, PLIN5, POLR3D, PON1, POU5F1P5, PPIAP23, PPIL1P1, PRAME, PREX1, PRKCH, PRKG1-AS1, PRMT6, PRPF38AP1, PRRX1, PTCRA,
PTPN6, PTPRE, PVALEF, PVRIG, QRSL1P1, RASSF5, RBM19, RCSD1, RMRPP2, RN7SKP78, RN7SKP88, RN7SL16P, RN7SL368P, RN7SL47P, RN7SL552P, RN7SL767P, RNA5SP452, RNA5SP488, RNF148, RNU1-114P, RNU7-170P, RP1-209B5.2, RP1-30E17.2, RP1-65P5.3, RP1-66C13.3,
RP11-100L22.2, RP11-100N3.2, RP11-105N14.3, RP11-109E24.1, RP11-120J4.1, RP11-132N15.3, RP11-137H2.4, RP11-138E2.1, RP11-156L14.1, RP11-163G10.2, RP11-218D6.4, RP11-242P2.1, RP11-253I19.4, RP11-279F6.3, RP11-289F5.1, RP11-292E2.4, RP11-310H4.1, RP11-323J4.1, RP11-326E22.1, RP11-351J23.1, RP11-354M1.3, RP11-355N15.1, RP11-370B11.1, RP11-370I10.4, RP11-382N13.1,
RP11-382N13.5, RP11-386O9.2, RP11-395L14.3, RP11-396B14.2, RP11-439E19.7, RP11-446H18.6, RP11-456J20.1, RP11-465K1.2, RP11-468E2.2, RP11-498C9.17, RP11-500M8.6, RP11-508N22.8, RP11-513H8.1, RP11-542M13.3, RP11-566K19.8, RP11-575H3.1, RP11-651L5.2, RP11-65M17.1, RP11-689P11.3, RP11-697N18.3, RP11-6B19.2, RP11-701P16.4, RP11-702B10.2, RP11-71E19.5, RP11-71N10.1,
RP11-723O4.6, RP11-782C8.1, RP11-7G23.4, RP11-804A23.2, RP11-90E9.1, RP11-91P24.5, RP11-94L15.2, RP11-982M15.7, RP3-324O17.4, RP3-334F4.1, RP4-669B10.3, RP4-798A10.4, RP5-1096D14.6, RP5-1180E21.4, RP5-892K4.1, RP5-933K21.2, RPL12P4, RPL17P43, RPL23AP76, RPL31P57, RPS26P47, RRS1, RSPH6A, S1PR4, SASH3,
SCN7A, SERPINB8, SH3TC1, SLA, SLAMF1, SLAMF8, SLC18B1, SLC25A26, SLC35F2, SLC38A1, SLC38A5, SLC43A1, SLC51A, SLC51B, SLC5A12, SLC6A15, SLC7A11, SLC7A7, SLC9A8, SMYD5, SNORA11B, SNORD116-12, SOX5, SPMIP10, SPRED1,
SSRP1, ST18, ST6GAL2, STARD13-AS, SUSD4, TCOF1, TFDP2, TIMCC, TLR10, TMCO4, TMED11P, TNFRSF14, TOM1L1, TOX2, TRAF5, TRAV8-4, TRBV28, TRHR, TRIB3, TRIM72, TSHR, TSPYL6, UACA, UBBP5, UFC1,
UTP25, VAC14-AS1, VN1R17P, VN1R6P, VPREB1, VWFP1, WIPF1, ZBED3, ZBTB12, ZBTB12BP, ZBTB7B, ZNF32-AS3, ZNF831, ZNF859P, ZNF90P1

Experiment: lnrCXCR4 experiment 188
